# Gefitinib

Organism: Homo sapiens
Source: Enrichr library LINCS L1000 Chem Pert Consensus Sigs
Set type: genes differentially expressed after treatment with a drug or compound
Resource: https://maayanlab.cloud/sigcom-lincs/#/Download

Up-regulated or higher (244):
ABAT, ABHD4, ABLIM1, ACAT2, ACTA2, ADD3, AGT, AGTR1, AK4, AKR1C2, ALDH1A1, ALDH2, ALDH3A1, ALDH6A1, ALDOC, ANK2, ANXA9, ARHGEF6, ASNS, ASS1, ATF4, ATF5, ATP6V0E2, AUTS2, BARD1,
BBOX1, BCAT1, BTG1, C1R, C1RL, C1S, C2CD5, C3, CALB1, CALD1, CAPN1, CARHSP1, CBS, CCNA2, CDK14, CDKN1B, CEBPB, CEBPG, CFB, CFD, CFI, CHAC1, CLIC4, CLU, CNN3,
COG7, COMT, CRIP1, CRYAB, CSTA, CTSG, CX3CL1, CXCL12, CYB5A, CYP4B1, CYP51A1, DAZAP2, DBI, DCXR, DDIT3, DDIT4, DHCR24, DHCR7, DIO1, DOK5, DPYS, DPYSL2, EBP, EIF4EBP1, EIF5,
ELOVL6, EMP2, EPHA1, ERG28, FADS1, FADS2, FAM107A, FAM111A, FDFT1, FDPS, FHL1, FKBP5, FMO2, FOLR1, GAS1, GATM, GCH1, GINS2, GLUL, GMDS, GNAQ, GPM6B, GPX2, GPX4, GSTA4,
HAT1, HDAC6, HERPUD1, HMGCR, HMGCS1, HPD, HSD17B7, ID2, ID4, IDH1, IDI1, IFI44L, IFIT1, IGFBP2, IGFBP5, IL17RB, IMPA2, INSIG1, KCNJ16, KRCC1, LDLR, LHFPL6, LIPA, LMCD1, LMO4,
LOX, LRIG1, LSS, LZTS3, MAFB, MARCKS, MATN2, MEIS1, MGP, MID1, MRPS16, MSMO1, MSRB2, MTHFD2, MUC1, MYB, MYBL2, NCK1, NDRG2, NEBL, NFIB, NFKBIA, NMI, NQO1, NREP,
NRN1, NSDHL, NUCKS1, NUPR1, OAS1, OLFML3, OPTN, PAH, PARP2, PATZ1, PBX1, PCK2, PDGFD, PEBP1, PGD, PHGDH, PHYH, PIK3C2B, PIPOX, PLK1, PLPP1, PLSCR4, PNMA2, PNPLA3, PODXL,
PPM1H, PRUNE2, PSAT1, PSIP1, PSMB8, PTGIS, PYCARD, PYCR1, QPRT, RAB15, RARRES1, RARRES2, RASSF4, RDH11, RFC4, RFX5, RTN3, SCD, SCNN1A, SEPHS1, SGCE, SH3YL1, SHMT1, SHMT2, SIRPA,
SLC15A2, SLC1A4, SLC2A6, SLC3A2, SLC7A11, SMAD1, SMCO4, SOBP, SORBS1, SORBS2, SPARC, SQLE, SQSTM1, SREBF1, SRSF1, STC2, SULT1A1, SYBU, SYNE2, TAGLN, TCEA1, TF, THBS2, TM7SF2, TMEM47,
TMT1A, TNFAIP2, TNFSF10, TNS3, TP53, TRIB3, TRIM14, TRIM16, TRIM22, TRIM29, TSC22D3, UCHL1, USP18, VAT1, VAV3, VTCN1, XBP1, XPOT, ZMIZ1

Down-regulated or lower (245):
RAPGEF2, OSBPL3, MET, MLPH, TRIB2, TUT7, PNMA8A, CSGALNACT1, KRT6A, HBEGF, MAGEA1, KRT17, TPTE, PMEPA1, ITGA3, EZR, DLK1, SHROOM2, LIMS1, SLC2A1, QSOX1, AREG, DUSP6, PNKP, PERP,
MLF1, PGF, ADORA2B, EGR2, EDN3, EIF3B, SMURF2, MPRIP, SFTPB, FRYL, BDNF, HSPA4L, PMP22, FAS, PCSK1, HSPA1A, FRG1, PROCR, F2RL1, LEF1, LRP12, HDAC1, ANO1, MUC5B, CHST1,
TGFB1, PLAT, EGR1, TMEM45A, MFSD12, MAGEC2, DSP, ZNF226, CHERP, NMU, TNFRSF12A, NELL2, MAGEA12, PLAUR, CST6, PTP4A1, COL6A2, RUNX3, LAMC2, MCTP2, AMPD3, HSD17B2, TIMP1, CCDC86, UBR4,
DKK1, PHLDA2, DUSP5, COL4A6, CLTB, HOPX, CREM, HSPA8, HMGA2, FUCA1, DEGS1, MICAL2, PRAME, DUSP4, YRDC, FOSL1, TFF1, STX1A, IGFBP1, FIS1, HK2, MYC, ENC1, JMJD6, SLCO4A1,
SLC14A1, INPP4B, PWP2, IL13RA2, HLA-DQA1, TPRKB, LAMA3, CHST2, MAGEA3, PHLDA1, CDCP1, IER3, EGR3, ARNT2, OGFOD3, MAFF, CPM, GALC, STC1, TFPI2, GOLM1, EXT1, LOXL2, STK17A, MAGEA6,
COL7A1, BAG3, MAN2A1, DST, BRD4, GPRC5A, GADD45A, HSPH1, TGM2, EEF1A2, CD55, WSB1, SEMA3C, LAMB1, LYPD3, AMIGO2, PTPN3, CCND1, RHOF, ZNF331, KCNJ2, CCDC68, GSTO1, DLC1, IL11,
PAEP, CD44, DVL1, HIC2, SSX1, ITPR3, SLC20A1, FAM3C, GCC2, DUSP2, PSME4, CXCL8, USP3, NUP58, IER5, EFHD2, MMP1, SNRPD2, GDF15, CDKN1A, BSG, GEM, SIK1, HMG20B, SRGN,
COL4A5, MGLL, ABCG1, POFUT2, RGS2, LIF, QPCT, EPHA2, SLC16A6, NOC2L, RTN1, SLC35F2, BCAP31, SF3A2, TSPAN13, MAGEA4, TGFBI, JUNB, TSPAN5, ODC1, FHL2, IL24, KRT16, C1QB, NR4A2,
DDX21, BTBD3, ANGPTL4, TGFA, FOSB, SHOX2, SFTPA2, COQ10B, CA2, NBL1, BUD23, CCL18, ZMAT3, KCNN4, BTG3, MBOAT7, HSPA6, MOSPD1, LAMB3, NT5E, TMEM158, NPTX2, LSR, PTPRE, PARVB,
EPN2, KRT18, S100A8, P3H2, IL6, CD8A, PRKCSH, MAGEB2, PDGFC, ABCC5, HOXD1, PARP12, NR4A1, RGS10, SPRY4, SH3BGRL3, PLEK2, TNFRSF21, FXYD5, ADGRE5
